Gene set: Tetracycline (hydrochloride)_HOP62
Species: Homo sapiens
Database: Harmonizome dataset Tahoe Therapeutics Tahoe 100M Perturbation Atlas
Description: Tetracycline (hydrochloride) perturbation in HOP62 cell line (Tahoe Therapeutics)
Set type: drug perturbation
Association: gene-drug perturbation associations by differential expression of gene following drug perturbation
Measurement: gene expression by RNA-seq

Increased expression (100):
MT2A, UACA, ELL2, TMSB10, ERRFI1, FAM13A, PTMA, NGLY1, PLAUR, LDHA, FLNB, MAP4K4, SIPA1L3, ITGA2, KLF7, PLOD2, GBE1, RUNX1, PRKRIP1, ZNF292, TIMP1, FTL, RNF24, SEPTIN9, ENO1,
AXL, LGALS1, DUSP6, DNMBP, TXNIP, PDE10A, DCBLD2, ARRDC3, ESYT2, NR3C1, MEF2A, SPRED1, BHLHE41, RASA3, YEATS2, KMT2E, RNF220, LOX, NECTIN2, SPTBN1, RNF19A, IRS2, FNDC3B, SLC6A6, RTN4,
P4HA1, TGFBR2, RNMT, ZMYND8, DDIT4, SBF2, RNF149, MYH9, TAC4, RB1CC1, SERPINE1, HIF1A, TMEM51, DEPP1, SYNJ2, SP3, POLR2A, HSP90AB1, MKI67, WDR26, CD109, UBA6, LOXL2, TNFRSF10B, ASAP2,
LRRFIP1, YWHAZ, TOP2A, SMAD3, RAB8B, NAMPT, CDK19, SYAP1, CENPF, TAF15, ANKRD12, RPS3, BASP1, EFNA5, PTTG1IP, DLG1, KDM7A, CHD1L, GPRC5A, ARFGEF3, KLF6, HJURP, JARID2, ANGPTL4, PTPN1

Decreased expression (100):
KCNMA1, COL5A1, ASPH, EXT1, ACTG1, CDH13, HMGA2, VIM, NAV1, CD44, CXCL8, COL6A1, RAI14, TPT1, MYO10, GNB1, AHNAK, IGF2, VCL, MAML3, INHBA, ARHGAP22, TRIO, NALF1, CCND1,
COL6A3, PFKFB4, COL1A1, FRMD4A, GAPDH, HNRNPA2B1, PTK2, EGR1, INTS6, SIPA1L1, BCAT1, NABP1, BRIP1, AKT3, FOSB, SUPT3H, FMN1, SLC4A7, EMP1, AFF3, EGFR, AGAP1, COL7A1, ITPR1, TPM1,
PDLIM5, HSPA5, PRSS23, DDX5, CAPN2, PRH1, RCOR1, LPP, CLMP, ANXA2, KIAA1549L, GLIS3, ZSWIM6, RRBP1, PMEPA1, IL11, SHISA5, CDK6, NAP1L1, CALM1, SEC31A, SAMD4A, S100A10, ITPR2, LAMC1,
AEBP2, KCNQ5, UBC, ERC1, ATXN1, GOLGB1, DIAPH2, CALU, RPL35A, SOX5, ATRX, RFX8, RAB7A, RND3, CCDC138, CUX1, GLS2, SPOCK1, FBXL7, IGF1R, RAB2A, ARIH1, RBMS3, POTEF, ATG7
